Gene list: Clopidogrel-400 mg/kg in Corn Oil-Rat-Bone marrow-3d
Species: Rattus norvegicus
Database: Enrichr library DrugMatrix
Set type: genes differentially expressed in rat or human cells and tissues after a compound
Resource: https://ntp.niehs.nih.gov/drugmatrix/

Up-regulated or higher (309):
Acsl4 Acta1 Acta2 Amfr Ankmy2 Ankrd13c Anxa1 Ap1s2 Ap2m1 Arf4 Arl2bp Arl8b Asb6 Asic3 Atosb Atp2b1 Atp5f1a Atp5f1c Atp5mc3 Atp6ap2 Atp6v1a B3GNT1 Baz1b Bcas2 Bri3
Btf3 C17h6orf62-ps1 C1qa Ca3 Calm3 Canx Capn7 Casq1 Ccl6 Ccni Ccz1 Cd44 Cd48 Cd53 Cd74 Cdc42ep3 Cdc50a Cdh1 Cdipt Cdk19 Cdkn2c Ceacam1 Cebpd Chordc1 Chst12
Churc1 Cib1 Cic Ckm Clk3 Clns1a Clp1 Clta Cltc Cnn2 Col2a1 Col4a1 Commd8 Coxfa4l3 Cr1l Cxxc5 Cyrib Ddx27 Ddx42 Dennd5a Depp1 Dhx38 Diaph1 Dnajc8 Dnajc9
Dstn Dync1i2 Eef1g Ehd1 Eml2 Eri1 Fam174a Fam193b Fam98c Fbxo7 Fbxo9 Fcgrt Fgl2 Fip1l1 Flna Gadd45a Gclm Glod5 Glul Gmfg Gnb1 Gp5 Gpnmb Gpsm3 Gstp1
Hacd2 Haus4 Hbs1l Hdgfl2 Hemgn HIAT1 Hmgn1 Hnrnpk Hnrnpm Hopx Hspa5 Hspe1 Hypk Ifngr1 Ifrd1 Igfbp5 Ikzf5 Immt Incenp Irf9 Itm2c Itpa Ivns1abp Jchain Jmjd1c
Kcnn4 Kdelr2 Kel Klf6 Lcn2 Lcp1 Ldha Ldhal1 Lgals1 Lgals3 Lilrb4 LOC120101643 LOC120102456 LOC366772 Lrg1 Lrrfip1 Lsm14a Lsm5 Ltap1 Luc7l2 Lyl1 Lypla2 Lyz2 Memo1 Mier1
Mki67 Mknk1 Mmp9 Morc3 Mrfap1 Mrps12 Mrps30 Msl2 Mta2 Mthfd2 Mybpc2 Myl11 Nap1l4 Ndel1 Ndufa3 Ndufa5 Nek7 Nlgn2 Nme1 Nme2 Nomo1 Nop58 Notch1 Notch2 Nptn
Npy Nsa2 Nup107 Nup210 Nup93 Orai1 Osbpl9 Pacsin2 Park7 Pcbp1 Pdia3 Per1 Pglyrp1 Pnrc1 Popdc2 Ppm1a Ppp2cb Prmt2ip Prpf38b Prpf39 Prps1 Prr13 Prr14 Psmc1 Psmg1
Ptpn11 Ptpn6 Pts Pyroxd2 Rab27a Rab38 Rab5if Rab8b Rassf5 Rbbp6 Rbm17 Rbm39 Rbm8a Rhog Rilpl2 Rmi1 Rnasek Rnaset2 Rnf130 Rnf19a Rnpep Rnps1 Rpl10 Rpl23 Rpl32
Rpl35a Rpl6 Rps20 Rps5 Rps6 Rps8 Rrm1 Rsrc2 Runx1 S100a9 Sdcbp Sdf4 Sec11a Serbp1 Sert1 Sirt7 Skap2 Slc16a3 Slc30a9 Slc35b2 Slc40a1 Smap2 Smc3 Smox Snrpel1
Snw1 Son Sqor Srgn Srrm2 Srsf11 Ssr2 Stard7 Stat3 Stk10 Stk38 Stt3b Stx7 Sub1 Swi5 Syvn1 Tacr1 Tagln2 Tcp1 Tcp11l2 Thada Thap12 Tjap1 Tln1 Tmcc2
Tmed7 Tmed9 Tmem50a Tmod1 Tmod3 Tnfsf13 Tnni2 Top1 Tpm2 Tsc22d4 Ttyh3 Tubb5 Txn1 Txnip Tyrobp Uba2 Ube2b Ube2r2 Ubl3 Ugp2 Uqcrc2 Uqcrh Usp14 Usp33 Vdac3
Vegfa Vim Vsir Xpo1 Xpo7 Ybx3 Zc3h15-ps3 Zfp36l1 Zfp36l2

Down-regulated or lower (291):
Abcb10, Abtb1, Acp5, Actl6a, Acyp1, Adprs, Akt1, Akt2, Alas2, Alox15, Alpk3, Anapc2, Anp32e, Arf5, Arhgap45, Arhgdib, Arhgef18, Arl4a, Arl5c, Asxl1, Atad2, Atp1a3, Atp1b3, Atp5f1d, Atp5mc1,
Atp5mc2, Babam2, Banf1, Bckdk, Bloc1s2, Bola3, Bpgm, Bsdc1, Bsg, C18h18orf32, C1h11orf58, C1qc, C9h2orf69, Ca2, Capn15, Card19, Ccna2, Cd320, Cd36, Cd37, Cd63, Cdc25b, Cenpt, Chaf1a, Chd3,
Ciao2a, Cks2, Cmtm7, Cndp1, Cnot2, Cnot9, Cnppd1, Cnpy3, Cog2, Cops4, Cops9, Copz1, Cox7a2l, Cox7b, Cpeb4, Cpsf1, Crat, Creg1, Csrp1, Ctsd, Ctse, Ctsh, Ctsz, Cyb561a3, Dapk1,
Deaf1, Dek, Dhrs1, Dhrs11, Dlgap5, Dohh, Dram2, Dusp11, Dusp2, Dynll1, Eef1b2, Eef2, Eif2s1, Eif4a1, Eif4g2, Emb, Emc3, Exoc3l4, Faap24, Fam111a, Fam120a, Fam76a, Farsb, Fcna, Fcnb,
Fech, Fem1b, Furin, Gadd45gip1, Gar1, Gdi2, Ghdc, Gss, Gsta2, Gypc, H1f0, H2ax, H2az2, Hal, Hipk1, Hk1, Hmgb2, Hmox1, Hp, Hspa8, Ibsp, Ifrd2, Il2rg, Inhbe, Ints14,
Isca1, Kat2b, Katnbl1, Kcna2, Kgd4, Khk, Kif18b, Kifc1, Lamp1, Lars1, Lmo4, Lrba, Macroh2a1, Map2k5, Mcm4, Mdc1, Mgat1, Mgat3, Mgst1, Micos10, Minpp1, Mmp2, Mob1a, Mpp1, Mpst,
Mrps23, Mrps5, Nap1l1, Ncaph2, Ncoa3, Nedd4l, Nop53, Npc2, Npm1, Nptxr, Nxt1, Odc1, Orm1, Ostf1, P4hb, Pabir1, Padi3, Papss1, Pcmtd2, Pcna, Pcsk7, Pdcd6ip, Pfkl, Pgls, Phospho1,
Pip5k1c, Pkd2, Pkib, Pklr, Plac8, Pld2, Plrg1, Polr2c, Ppp1cb, Ppp1cc, Ppp1r13b, Ppp4r3a, Prc1, Prdx2, Prelid1, Prf1, Prg2, Prph, Prpsap2, Psenen, Psmb3, Psmb7, Psmc4, Psmd13, Psmd3,
Psmd5, Psme1, Ptpn7, Rack1, Rai14, Ralbp1, Ran, Ranbp9, Rasa3, Rb1, RBMXRT, Rexo2, Rfc3, RGD1561181, Rgr, Rhoa, Rhoc, Rmnd5a, Rpl10a, Rpl12, Rpl29, Rpl39, Rps10, Rps11, Rps17,
Rps19, Rps3a, Rpsa, Rrp7a, Rsad2, Rtl8a, Sae1, Samm50, Sars1, Scn4a, Sdhb, Selenop, Selenow, Septin2, Serf2, Serp1, Serpina3m, Serpini2, Setd1a, Sfpq, Sh3bgrl3, Slc16a1, Slc25a3, Slc48a1, Slc4a1,
Slc6a18, Slc7a7, Slpi, Sltm, Smad5, Smco4, Snx3, Sparc, Spc24, Spcs3, Spon2, Srd5a3, Taldo1, Tfam, Tfrc, Timm13, Tmem14c, Tmem223, Tmpo, Tnf, Tnfsf12, Tp53, Tpt1, Trak2, Trim28,
Trir, Tspan8, Tuba1b, Ucp2, Urah, Urod, Use1, Uso1, Usp38, Vps25, Vps51, Wdr1, Ypel3, Zcchc7, Zfp513, Zranb3
